LJP006 HME1 24H-dasatinib-0.37
Homo sapiens, Enrichr library LINCS L1000 Chem Pert

Set type: genes differentially expressed after treatment with a drug or compound
Resource: https://clue.io/

Up-regulated or higher (127):
- ADA2 (adenosine deaminase 2)
- ADD3 (adducin 3)
- AKR1C3 (aldo-keto reductase family 1 member C3)
- ALDH5A1 (aldehyde dehydrogenase 5 family member A1)
- ALDOC (aldolase, fructose-bisphosphate C)
- ALOX5 (arachidonate 5-lipoxygenase)
- ANKRD36B (ankyrin repeat domain 36B)
- APOC1 (apolipoprotein C1)
- APOD (apolipoprotein D)
- APOL1 (apolipoprotein L1)
- AQP3 (aquaporin 3 (Gill blood group))
- ARID5B (AT-rich interaction domain 5B)
- AVPI1 (arginine vasopressin induced 1)
- BCL11A (BCL11 transcription factor A)
- BCL6 (BCL6 transcription repressor)
- BNIP3L (BCL2 interacting protein 3 like)
- BST2 (bone marrow stromal cell antigen 2)
- BTG1 (BTG anti-proliferation factor 1)
- C3 (complement C3)
- CAT (catalase)
- CD58 (CD58 molecule)
- CEBPD (CCAAT enhancer binding protein delta)
- CFB (complement factor B)
- CFD (complement factor D)
- CHI3L1 (chitinase 3 like 1)
- CHST15 (carbohydrate sulfotransferase 15)
- COL3A1 (collagen type III alpha 1 chain)
- COMT (catechol-O-methyltransferase)
- CPT1A (carnitine palmitoyltransferase 1A)
- CREB1 (cAMP responsive element binding protein 1)
- CREG1 (cellular repressor of E1A stimulated genes 1)
- CTSD (cathepsin D)
- CXCL8 (C-X-C motif chemokine ligand 8)
- DDR1 (discoidin domain receptor tyrosine kinase 1)
- EFNA1 (ephrin A1)
- EPHX1 (epoxide hydrolase 1)
- FAM107A (family with sequence similarity 107 member A)
- FAM13A (family with sequence similarity 13 member A)
- FAXDC2 (fatty acid hydroxylase domain containing 2)
- FGFR3 (fibroblast growth factor receptor 3)
- FOLR1 (folate receptor alpha)
- FTH1 (ferritin heavy chain 1)
- GAA (alpha glucosidase)
- GAS1 (growth arrest specific 1)
- GGT1 (gamma-glutamyltransferase 1)
- GLRX (glutaredoxin)
- GOLGA8A (golgin A8 family member A)
- GOLGA8B (golgin A8 family member B)
- GPNMB (glycoprotein nmb)
- GRN (granulin precursor)
- HLA-DRA (major histocompatibility complex, class II, DR alpha)
- HMOX1 (heme oxygenase 1)
- HOXA5 (homeobox A5)
- HOXD1 (homeobox D1)
- HPGD (15-hydroxyprostaglandin dehydrogenase)
- IGFBP2 (insulin like growth factor binding protein 2)
- ISYNA1 (inositol-3-phosphate synthase 1)
- ITM2C (integral membrane protein 2C)
- KDM3A (lysine demethylase 3A)
- KYNU (kynureninase)
- LGALS3BP (galectin 3 binding protein)
- LXN (latexin)
- MAN2B1 (mannosidase alpha class 2B member 1)
- MAOA (monoamine oxidase A)
- MEIS1 (Meis homeobox 1)
- MXI1 (MAX interactor 1, dimerization protein)
- NDRG1 (N-myc downstream regulated 1)
- NFIL3 (nuclear factor, interleukin 3 regulated)
- NFKBIA (NFKB inhibitor alpha)
- NR4A2 (nuclear receptor subfamily 4 group A member 2)
- NUPR1 (nuclear protein 1, transcriptional regulator)
- OBSL1 (obscurin like cytoskeletal adaptor 1)
- PBX1 (PBX homeobox 1)
- PDCD4 (programmed cell death 4)
- PDGFD (platelet derived growth factor D)
- PDK4 (pyruvate dehydrogenase kinase 4)
- PERP (p53 apoptosis effector related to PMP22)
- PLAGL1 (PLAG1 like zinc finger 1)
- PLIN2 (perilipin 2)
- PLXNB2 (plexin B2)
- PNMA8A (PNMA family member 8A)
- PNRC1 (proline rich nuclear receptor coactivator 1)
- PPP1R13B (protein phosphatase 1 regulatory subunit 13B)
- PRAME (PRAME nuclear receptor transcriptional regulator)
- PROS1 (protein S)
- PTGDS (prostaglandin D2 synthase)
- RAB13 (RAB13, member RAS oncogene family)
- RARRES1 (retinoic acid receptor responder 1)
- RASSF2 (Ras association domain family member 2)
- RGCC (regulator of cell cycle)
- RGS2 (regulator of G protein signaling 2)
- RNASET2 (ribonuclease T2)
- RNF128 (ring finger protein 128)
- RPL28 (ribosomal protein L28)
- S100A4 (S100 calcium binding protein A4)
- SAT1 (spermidine/spermine N1-acetyltransferase 1)
- SCNN1A (sodium channel epithelial 1 subunit alpha)
- SCPEP1 (serine carboxypeptidase 1)
- SEL1L3 (SEL1L family member 3)
- SELENBP1 (selenium binding protein 1)
- SELENOP (selenoprotein P)
- SEMA5A (semaphorin 5A)
- SERPINF1 (serpin family F member 1)
- SGK1 (serum/glucocorticoid regulated kinase 1)
- SLC5A3 (solute carrier family 5 member 3)
- SLC6A8 (solute carrier family 6 member 8)
- SOD2 (superoxide dismutase 2)
- SQSTM1 (sequestosome 1)
- STAT1 (signal transducer and activator of transcription 1)
- SULT1A1 (sulfotransferase family 1A member 1)
- SULT1A2 (sulfotransferase family 1A member 2)
- TAP1 (transporter 1, ATP binding cassette subfamily B member)
- TFRC (transferrin receptor)
- TMEM45A (transmembrane protein 45A)
- TMT1A (thiol methyltransferase 1A)
- TNFAIP2 (TNF alpha induced protein 2)
- TNFSF10 (TNF superfamily member 10)
- TPP1 (tripeptidyl peptidase 1)
- TRAPPC6A (trafficking protein particle complex subunit 6A)
- TSC22D3 (TSC22 domain family member 3)
- TST (thiosulfate sulfurtransferase)
- TUSC3 (tumor suppressor candidate 3)
- WT1 (WT1 transcription factor)
- XIST (X inactive specific transcript)
- ZMIZ1 (zinc finger MIZ-type containing 1)
- ZNF331 (zinc finger protein 331)
- ZNF395 (zinc finger protein 395)

Down-regulated or lower (99):
- ACAT2 (acetyl-CoA acetyltransferase 2)
- ACTC1 (actin alpha cardiac muscle 1)
- AGR2 (anterior gradient 2, protein disulphide isomerase family member)
- ALCAM (activated leukocyte cell adhesion molecule)
- ANXA2P2 (annexin A2 pseudogene 2)
- ANXA3 (annexin A3)
- ARHGAP29 (Rho GTPase activating protein 29)
- AURKA (aurora kinase A)
- CAP2 (cyclase associated actin cytoskeleton regulatory protein 2)
- CCN1 (cellular communication network factor 1)
- CCNA2 (cyclin A2)
- CCND1 (cyclin D1)
- CCNE2 (cyclin E2)
- CDC42 (cell division cycle 42)
- CDC6 (cell division cycle 6)
- CENPU (centromere protein U)
- CKS1B (CDC28 protein kinase regulatory subunit 1B)
- CNN3 (calponin 3)
- CRIM1 (cysteine rich transmembrane BMP regulator 1)
- CRY1 (cryptochrome circadian regulator 1)
- CSE1L (chromosome segregation 1 like)
- CTNNAL1 (catenin alpha like 1)
- DCLK1 (doublecortin like kinase 1)
- DDAH1 (dimethylarginine dimethylaminohydrolase 1)
- DKK1 (dickkopf Wnt signaling pathway inhibitor 1)
- DUSP5 (dual specificity phosphatase 5)
- EIF4E (eukaryotic translation initiation factor 4E)
- ELK3 (ETS transcription factor ELK3)
- EMG1 (EMG1 N1-specific pseudouridine methyltransferase)
- EPHA2 (EPH receptor A2)
- F3 (coagulation factor III, tissue factor)
- FGF13 (fibroblast growth factor 13)
- FGFBP1 (fibroblast growth factor binding protein 1)
- FLNC (filamin C)
- FOSL1 (FOS like 1, AP-1 transcription factor subunit)
- FOXD1 (forkhead box D1)
- G0S2 (G0/G1 switch 2)
- GAL (galanin and GMAP prepropeptide)
- GNAS (GNAS complex locus)
- HMGCS1 (3-hydroxy-3-methylglutaryl-CoA synthase 1)
- IGF2BP3 (insulin like growth factor 2 mRNA binding protein 3)
- IL1B (interleukin 1 beta)
- INHBA (inhibin subunit beta A)
- INSIG1 (insulin induced gene 1)
- ITGA6 (integrin subunit alpha 6)
- JPT1 (Jupiter microtubule associated homolog 1)
- MAP1B (microtubule associated protein 1B)
- MAP4K4 (mitogen-activated protein kinase kinase kinase kinase 4)
- MELK (maternal embryonic leucine zipper kinase)
- MICAL2 (microtubule associated monooxygenase, calponin and LIM domain containing 2)
- MMP1 (matrix metallopeptidase 1)
- MSMO1 (methylsterol monooxygenase 1)
- MYBL1 (MYB proto-oncogene like 1)
- NAV3 (neuron navigator 3)
- NIBAN1 (niban apoptosis regulator 1)
- NPY1R (neuropeptide Y receptor Y1)
- NRG1 (neuregulin 1)
- PARP2 (poly(ADP-ribose) polymerase 2)
- PDGFA (platelet derived growth factor subunit A)
- PDLIM2 (PDZ and LIM domain 2)
- PDP1 (pyruvate dehydrogenase phosphatase catalytic subunit 1)
- PEA15 (proliferation and apoptosis adaptor protein 15)
- PI3 (peptidase inhibitor 3)
- PLA2G2A (phospholipase A2 group IIA)
- PLAC8 (placenta associated 8)
- PLAU (plasminogen activator, urokinase)
- PLN (phospholamban)
- PMAIP1 (phorbol-12-myristate-13-acetate-induced protein 1)
- PRSS23 (serine protease 23)
- RAD23B (RAD23 nucleotide excision repair protein B)
- RGS4 (regulator of G protein signaling 4)
- RPA3 (replication protein A3)
- RRM2 (ribonucleotide reductase regulatory subunit M2)
- SCML1 (Scm polycomb group protein like 1)
- SERPINB2 (serpin family B member 2)
- SERPINE1 (serpin family E member 1)
- SMAD3 (SMAD family member 3)
- SMAGP (small cell adhesion glycoprotein)
- SMTN (smoothelin)
- SMURF2 (SMAD specific E3 ubiquitin protein ligase 2)
- SOX9 (SRY-box transcription factor 9)
- SUV39H1 (SUV39H1 histone lysine methyltransferase)
- TAGLN2 (transgelin 2)
- TNC (tenascin C)
- TNFRSF12A (TNF receptor superfamily member 12A)
- TOX3 (TOX high mobility group box family member 3)
- TPM1 (tropomyosin 1)
- TSC22D2 (TSC22 domain family member 2)
- TSPAN5 (tetraspanin 5)
- TSPAN8 (tetraspanin 8)
- TUBB2A (tubulin beta 2A class IIa)
- UAP1 (UDP-N-acetylglucosamine pyrophosphorylase 1)
- UBE2C (ubiquitin conjugating enzyme E2 C)
- UCHL1 (ubiquitin C-terminal hydrolase L1)
- UGCG (UDP-glucose ceramide glucosyltransferase)
- UPP1 (uridine phosphorylase 1)
- YKT6 (YKT6 vesicular SNARE protein)
- ZBTB18 (zinc finger and BTB domain containing 18)
- ZWINT (ZW10 interacting kinetochore protein)
